Compound: fulvestrant
Species: Homo sapiens
Database: DSigDB
Evidence: expression signature from Connectivity Map microarrays

Down in MCF7 cells (197):
RNASEH1, CDC42BPA, MYB, HMGXB4, E2F3, NBPF1, MCM3AP-AS1, AREG, BRD4, TMOD3, BRD2, IGF1R, WASHC4, ANKHD1-EIF4EBP3, LINC00273, EPRS1, SGPP1, MYCBP2, PLEKHB2, SRRM2, BAG5, TTC3, DLC1, KPNA3, ELOA,
ZBTB38, USP10, TUG1, VEZF1, PSME4, TMEM97, SLC7A1, DYNC1LI2, PPP1R12A, SNORA67, CXCL12, QKI, JAK2, RAPGEFL1, SNORD10, SNTB2, SPIN1, STC2, GNL3L, RAP2A, TOP1, TTC3P1, HIPK1, RALBP1, SOX9,
DDX18, NRIP1, CCND1, LUC7L3, FOXC1, BBX, RAB31, PRPF40A, SOX4, EIF5B, SMARCA4, SLC16A7, THBS1, UBXN4, SPEN, NKTR, GREB1, SRPK2, ANKHD1, IER3, FAF2, PRRC2C, PMAIP1, USP1, ZNF652,
KRAS, DDX24, SON, RC3H2, KLF6, STAG2, THUMPD1, IGFBP4, HELLS, TGIF2, ZNF12, AP3D1, ELF1, MPPED2, RASGRP1, RO60, UBN1, BCLAF1, RBM25, CEP350, MYO6, SNORA48, UNKL, TAF9B, FOXO3B,
FNDC3B, SLC5A3, LARP1, SEC62, PCBP2, NBPF12, CAMKK2, AKAP1, GTSE1, MED1, RET, USP13, TTF1, AKAP13, ANKRD11, NPY1R, MARCHF6, SLC25A36, FOXO3, KTN1, XRCC2, MTDH, RARA, FHL2, PPIG,
SH3BP5, PEX11A, ZNF24, TBL1X, TPR, TNPO3, TNPO2, GJA1, TOP2A, FBXO21, SF3B1, CAP2, IQGAP1, PDPK1, EGR3, ATRX, KMT2A, CA12, ZNF148, EIF5A, SCAF11, ATP6V1A, TBC1D5, ATXN1, UGCG,
ESF1, PPAT, THOC2, ZKSCAN1, NAA15, KIF5B, PBX1, RYBP, BAZ1A, NFIC, MAP4K5, ABHD2, PIK3R1, COIL, TSKU, MYBL1, MYC, PHACTR2, NBPF9, NBPF10, ZNF292, WASL, SART3, RBBP6, DICER1,
TMX1, FJX1, SQLE, MBP, DHX29, MED13L, TNPO1, DCAF7, MTF2, KDM2A, RHOBTB3, PKN2, EIF4A1, HSPB8, PRKAR2A, DYRK2, BPTF, SMC3, ZNF91, EIF4G1, SNX27, DESI2

Up in MCF7 cells (12):
- GPER1 (G protein-coupled estrogen receptor 1)
- LYN (LYN proto-oncogene, Src family tyrosine kinase)
- DDIT4 (DNA damage inducible transcript 4)
- CYP1A1 (cytochrome P450 family 1 subfamily A member 1)
- EPHA4 (EPH receptor A4)
- ERBB2 (erb-b2 receptor tyrosine kinase 2)
- TMT1A (thiol methyltransferase 1A)
- BTG2 (BTG anti-proliferation factor 2)
- ID1 (inhibitor of DNA binding 1)
- IL1R1 (interleukin 1 receptor type 1)
- CCNG2 (cyclin G2)
- KIAA0513 (KIAA0513)

Down in PC3 cells (146):
- WDR1 (WD repeat domain 1)
- PPIB (peptidylprolyl isomerase B)
- RNFT1 (ring finger protein, transmembrane 1)
- PRNP (prion protein (Kanno blood group))
- MAGOH (mago homolog, exon junction complex subunit)
- ASPH (aspartate beta-hydroxylase)
- SCAMP1 (secretory carrier membrane protein 1)
- VAMP3 (vesicle associated membrane protein 3)
- FUS (FUS DNA/RNA binding protein)
- TTPAL (alpha tocopherol transfer protein like)
- FLOT1 (flotillin 1)
- GDI2 (GDP dissociation inhibitor 2)
- FH (fumarate hydratase)
- PSENEN (presenilin enhancer, gamma-secretase subunit)
- NCALD (neurocalcin delta)
- GDAP1 (ganglioside induced differentiation associated protein 1)
- POLR2E (RNA polymerase II, I and III subunit E)
- TPD52 (tumor protein D52)
- EIF5A (eukaryotic translation initiation factor 5A)
- MED6 (mediator complex subunit 6)
- GART (phosphoribosylglycinamide formyltransferase, phosphoribosylglycinamide synthetase, phosphoribosylaminoimidazole synthetase)
- ENO1 (enolase 1)
- RAB5A (RAB5A, member RAS oncogene family)
- VEGFA (vascular endothelial growth factor A)
- COPS8 (COP9 signalosome subunit 8)
- EGFR (epidermal growth factor receptor)
- TMEM230 (transmembrane protein 230)
- EBP (EBP cholestenol delta-isomerase)
- LMAN1 (lectin, mannose binding 1)
- IL23A (interleukin 23 subunit alpha)
- DAZAP2 (DAZ associated protein 2)
- TAGLN2 (transgelin 2)
- TSPAN1 (tetraspanin 1)
- AGA (aspartylglucosaminidase)
- SRSF1 (serine and arginine rich splicing factor 1)
- MAPK1 (mitogen-activated protein kinase 1)
- ATP6V1A (ATPase H+ transporting V1 subunit A)
- ACOT7 (acyl-CoA thioesterase 7)
- YIPF5 (Yip1 domain family member 5)
- GLIPR1 (GLI pathogenesis related 1)
- ADAM15 (ADAM metallopeptidase domain 15)
- CXCL2 (C-X-C motif chemokine ligand 2)
- CLIC4 (CLIC family member 4)
- RCAN1 (regulator of calcineurin 1)
- THBS1 (thrombospondin 1)
- GULP1 (GULP PTB domain containing engulfment adaptor 1)
- CDK2 (cyclin dependent kinase 2)
- STIP1 (stress induced phosphoprotein 1)
- RBBP4 (RB binding protein 4, chromatin remodeling factor)
- ACTB (actin beta)
- GTF2I (general transcription factor IIi)
- MPDU1 (mannose-P-dolichol utilization defect 1)
- SDHC (succinate dehydrogenase complex subunit C)
- STAT1 (signal transducer and activator of transcription 1)
- PTBP1 (polypyrimidine tract binding protein 1)
- GAPDH (glyceraldehyde-3-phosphate dehydrogenase)
- IL6 (interleukin 6)
- PSAT1 (phosphoserine aminotransferase 1)
- TNFRSF12A (TNF receptor superfamily member 12A)
- NEK2 (NIMA related kinase 2)
- CXCL8 (C-X-C motif chemokine ligand 8)
- HSPA13 (heat shock protein family A (Hsp70) member 13)
- ANAPC5 (anaphase promoting complex subunit 5)
- API5 (apoptosis inhibitor 5)
- CST6 (cystatin E/M)
- YWHAZ (tyrosine 3-monooxygenase/tryptophan 5-monooxygenase activation protein zeta)
- CAPRIN1 (cell cycle associated protein 1)
- H2BC7 (H2B clustered histone 7)
- RBFOX2 (RNA binding fox-1 homolog 2)
- PSEN1 (presenilin 1)
- PLAU (plasminogen activator, urokinase)
- POLR2J3 (RNA polymerase II subunit J3)
- DDA1 (DET1 and DDB1 associated 1)
- RAC2 (Rac family small GTPase 2)
- GNA13 (G protein subunit alpha 13)
- SYPL1 (synaptophysin like 1)
- RRN3P1 (RRN3 pseudogene 1)
- CALU (calumenin)
- CXCL1 (C-X-C motif chemokine ligand 1)
- MIR3620 (microRNA 3620)
- ERG28 (ergosterol biosynthesis 28 homolog)
- LAMP1 (lysosome associated membrane protein 1)
- SMU1 (SMU1 DNA replication regulator and spliceosomal factor)
- CD24 (CD24 molecule)
- CCNE2 (cyclin E2)
- ARPC4 (actin related protein 2/3 complex subunit 4)
- POLR2J2 (RNA polymerase II subunit J2)
- IGFBP3 (insulin like growth factor binding protein 3)
- SKAP2 (src kinase associated phosphoprotein 2)
- H2BC10 (H2B clustered histone 10)
- SCYL2 (SCY1 like pseudokinase 2)
- RAB23 (RAB23, member RAS oncogene family)
- ARF1 (ARF GTPase 1)
- CD44 (CD44 molecule (IN blood group))
- MBTPS2 (membrane bound transcription factor peptidase, site 2)
- NXT2 (nuclear transport factor 2 like export factor 2)
- CD46 (CD46 molecule)
- PLEC (plectin)
- PRKAB1 (protein kinase AMP-activated non-catalytic subunit beta 1)
- BUB1 (BUB1 mitotic checkpoint serine/threonine kinase)
- RRM1 (ribonucleotide reductase catalytic subunit M1)
- DDX3X (DEAD-box helicase 3 X-linked)
- TWF1 (twinfilin actin binding protein 1)
- RALB (RAS like proto-oncogene B)
- ERLIN1 (ER lipid raft associated 1)
- SGPP1 (sphingosine-1-phosphate phosphatase 1)
- KLK5 (kallikrein related peptidase 5)
- DBT (dihydrolipoamide branched chain transacylase E2)
- FHL1 (four and a half LIM domains 1)
- PAPOLA (poly(A) polymerase alpha)
- SEC23A (SEC23 homolog A, COPII component)
- TBC1D3P1-DHX40P1 (TBC1D3P1-DHX40P1 readthrough, transcribed pseudogene)
- TSPAN31 (tetraspanin 31)
- MIR4745 (microRNA 4745)
- PICALM (phosphatidylinositol binding clathrin assembly protein)
- FCF1 (FCF1 rRNA-processing protein)
- RFC3 (replication factor C subunit 3)
- GLE1 (GLE1 RNA export mediator)
- CD164 (CD164 molecule)
- COMMD10 (COMM domain containing 10)
- CASP2 (caspase 2)
- MCM4 (minichromosome maintenance complex component 4)
- XPO7 (exportin 7)
- KLHL20 (kelch like family member 20)
- DCTN5 (dynactin subunit 5)
- SNRNP40 (small nuclear ribonucleoprotein U5 subunit 40)
- H2BC4 (H2B clustered histone 4)
- TMED2 (transmembrane p24 trafficking protein 2)
- PRP4K (pre-mRNA processing factor kinase PRP4K)
- C6orf62 (chromosome 6 open reading frame 62)
- CALD1 (caldesmon 1)
- H2BC6 (H2B clustered histone 6)
- UPK3BL1 (uroplakin 3B like 1)
- DHX9 (DExH-box helicase 9)
- BEX1 (brain expressed X-linked 1)
- COPA (coat protein complex I subunit alpha)
- PSMB2 (proteasome 20S subunit beta 2)
- POLR2J4 (RNA polymerase II subunit J4 (pseudogene))
- H2BC8 (H2B clustered histone 8)
- MET (MET proto-oncogene, receptor tyrosine kinase)
- TAF9B (TATA-box binding protein associated factor 9b)
- EXOC5 (exocyst complex component 5)
- PTPN12 (protein tyrosine phosphatase non-receptor type 12)
- NBR1 (NBR1 autophagy cargo receptor)
- TRAM1 (translocation associated membrane protein 1)
- BIRC3 (baculoviral IAP repeat containing 3)

Down in ssMCF7 cells (2):
STC2, GREB1
